Organism: Mus musculus
Source: Enrichr library RNAseq Automatic GEO Signatures Mouse
Set type: genes differentially expressed between conditions of a GEO RNA-seq study

Up-regulated or higher (250):
Sfrp5, Dstyk, Pgk1-rs7, Aplp1, Cldn4, B3galnt1, Slc16a3, Lgals3, Ggt1, Ptgs1, Smarcd3, Setd1b, Fundc2, Camk1d, Zhx1, Cpsf4l, Egln3, Ruvbl1, Gsta3, Dusp16, Pax8, Zfp819, Spock2, Ppp2r2c, Ldha,
Myo1f, Cpe, St14, Myof, Krt8, Crabp1, Rbbp5, Acsl5, Crocc2, Pak6, Il6ra, Mcam, Pik3cd, Abcb10, Ncam1, Ets2, Tnk1, Mapkapk3, Lrrc31, Tubb2b, Myl7, Cdc37l1, Fxyd6, Socs2, Emb,
Dact1, Ass1, Igsf9, Rbp1, Manba, Wfdc2, Coxfa4l2, Epcam, Tagln2, Prrg4, Ifitm2, Krt42, Gmfg, Kcnk1, Rab27a, Gap43, Ptges, 9330159F19Rik, Obsl1, Itga9, Ampd3, Gpx2, Hibadh, Klk8, Steap4,
Bnip2, Gm16439, Glo1, Fstl1, Tfeb, Tfpi, Tmprss13, Foxp4, Camta1, Junb, Pfkl, Slc9b2, Adamtsl1, Atp1a3, Pla2g4e, Mapt, Eras, Tead4, Thy1, Igfbp2, Perp, Sfn, Gm4149, Mtrnr2l7, Pcolce2,
Smad7, Gng3, Mtcl3, Syt11, Actn3, Tmsb4x, Elf4, Nanog, Trim16, Apobec2, Mt1, Lonrf2, S100a11, Arhgap30, Fat2, Ca13, Trf, Ndufb4c, Notch4, Casp3, Stat6, Inhbb, Pgrmc1, Slc7a3, Btg2,
Sorl1, Arl14epl, Erbb3, Ppp2r5a, Bcl2l11, Ccnd2, Shc1, Oas1a, Lad1, Pkm, Smarca1, Phf6, Ppp1r14d, Adgrb1, Pcyt1b, Spint2, Tns1, Oxct1, Ggta1, Cntn2, Aldoc, Gng2, Ndufa8, Akap19, Ndrg1,
Gmnc, Igfbp7, Zbtb32, Lnx1, Zic5, Nme2, Nxph4, Gpc3, Coro2b, Plpp1, Spn, Cldn3, Tnfrsf21, Spint1, Vstm5, Grb7, Agtpbp1, Tubb3, Phlda2, Zfp36l2, Cacna1h, Kit, Tgm1, G2e3, Scd1,
Bnip3, Trim44, Prph, Pgk1, Dstn, Elf3, S100a10, Sigirr, Aldh2, Ak1, Mt2, Serpinb6c, Adgrg1, Pfkp, B4galnt4, Cbln1, Schip1, Prr13, Dsp, Pgm2, Mras, Cdc42ep4, Scd2, Plekha2, Zc3hav1,
Map4k3, Nfu1, Lrp1, Blnk, Ap1m2, Krt19, Fgf17, Calm2, Lrrn2, Gjb5, Plcb3, Jade2, Tmem108, Pcolce, Emp1, Tuba4a, Cd68, Pkp3, She, Ndrg2, Plaur, Crb3, Fcgr2b, Dpys, Hsd17b11,
Gss, Niban1, Capg, Atp2a3, Arhgef10l, Grhl2, Parvb, Slc52a3, Cldn6, Rcn1, Tpi1, Epb41l4a, Plekhg3, Esrp1, Vim, Kcnd1, Trib1, Noct, Lhx6, Exoc3l, Klk1, Ccnd1, Acap1, Urah, Crmp1

Down-regulated or lower (250):
Aard Aass Adgrg6 Adrb3 Aebp2 Afap1 Afdn Ago2 Aim2 Ak4 Ak7 Alpl Amot Amotl2 Anxa11 Anxa3 Aox3 Ap3b2 Ap3m2 Apela Arhgef26 Arid1a Aspa Atf5 AU015836
B4galt6 Bach1 Baz2a BC067074 Bcas3 Bcat1 Bhmt Bmi1 Ca2 Cachd1 Cask Ccdc43 Ccn1 Ccn2 Ckb Cmip Col11a1 Col4a1 Col4a2 Col5a2 Creb3l2 Crxos Cth Ctsl Cubn
Dab2 Dcaf12l1 Ddr2 Dicer1 Dmgdh Dmrt1 Dnajb6 Dnajc6 Dnmt3a Dock5 Dock6 Dpp4 Dppa3 Dync1h1 Efnb2 Ei24 Eif1ad10 Eif1ad3 Eif1ad6 Eif1ad7 Eif1ad8 Eif2s2 Eif4a3l1 Eif4a3l2 Eif4g3
Enah Epha2 Epha4 Ephx2 Etl4 Etnk1 Eya1 F2r Fabp3 Fbxo15 Fn1 Foxq1 Frzb Fzd7 Gabarapl2 Gas7 Gata4 Gata6 Gja1 Gk5 Glb1 Gldc Glrx Gm10259 Gm12617
Gm28439 Gm9892 Gpat3 Greb1l Grin1 Grip2 Hecw2 Hip1 Hk1 Hmga2 Hs6st1 Hspg2 Idh1 Igf2r Ina Inpp5d Ipmk Irak3 Irf2bp2 Jam2 Kbtbd11 Kifc3 Kirrel1 Klb Klhl21
Lama1 Lama5 Lamc1 Lats2 Liph Lix1 Lonrf1 Lpar1 Lpl Lrp2 Lrpap1 Lrrc15 Ly6a Ly75 Fez1 Med12l Med13l Mgat3 Mgat5 Mier3 Mme Mobp Msc Mtcl1 Mypn
Nanog-ps1 Ncoa3 Nid1 Nlrp4f Notum Ntn1 Nudt4 Obox4-ps27 Otud1 Otx2 Parm1 Pcsk6 Pdgfra Pdk4 Peg10 Peli1 Phaf1 Phc1 Plcd1 Plce1 Plekhm3 Pml Podxl Pramel30 Pramel40
Pramel7 Ptch1 Ptgr1 Ptprg Ptprk Ptprz1 Pura Rab11fip1 Rbm47 Rbms2 Rbpms2 Rhpn2 Rnd3 Rnf213 Rragd Rreb1 Sall4 Sash1 Satb2 Sdc4 Sema4b Septin1 Serpina3m Sesn2 Sgcz
Sh3pxd2a Shisa7 Sipa1l3 Slc25a20 Slc35f2 Slc6a8 Slit2 Sms Sox21 Spen Sptbn2 Add1 Srgn St8sia1 Stra8 Styxl2 Syde2 Tbc1d8 Tead1 Tenm4 Tmem231 Tmem64 Tmem72 Tmppe Tnfrsf19
Tnrc18 Trak1 Trh Trim43a Trrap Tspan2 Ttn Ubr4 Ubxn1 Usp17le Usp28 Usp9x Vgll3 Vnn1 Vps54 Wdr62 Wwc2 Zbtb10 Zfp462 Zmiz1 Zmym3 Zscan4c Zscan4d Zscan4e Zscan4f

Gene list: Chromatin-Focused Approaches Rnapii 5Delrnaseq GSE143959 1
Study: GSE143959
